Iodoquinol
Homo sapiens, Enrichr library LINCS L1000 Chem Pert Consensus Sigs

Set type: genes differentially expressed after treatment with a drug or compound
Resource: https://maayanlab.cloud/sigcom-lincs/#/Download

Up-regulated or higher (247):
ABCA1, ABCA8, ABCG1, ACBD3, ACTA2, ACTR2, AHCYL1, AK4, AKAP11, ALDH6A1, ALOX5AP, ANKRD46, ANKRD49, ANXA3, AP5M1, APH1A, APOE, ARL6IP5, ARPC5, ASL, ATAD2, ATMIN, ATP1A1, ATP5F1C, ATP6AP2,
ATP6V1A, ATP6V1B2, ATP6V1H, ATP8A1, AZIN1, B3GNT2, BAZ2B, BDH1, BHLHE40, BICD1, BZW1, C1QA, C1QB, C2CD2L, CAPN7, CAPZA2, CASK, CCL13, CCL18, CCL2, CCNA2, CDC50A, CDK2, CDKN1A, CDKN2C,
CLDND1, CLEC2B, CLIC2, CLIC4, CLIC5, CLNS1A, CNIH1, CNOT8, COL1A1, COL4A1, COL4A2, COL7A1, COXFA4, CPM, CREG1, CRYZ, CTSZ, CYTH1, DAAM1, DDX3X, DEFB1, DEK, DEPTOR, DHCR24, DHCR7,
DIRAS3, DLD, DPYSL3, DSTN, EFCAB14, EGR3, EMC2, EMP1, ENC1, ENPP2, ESRP1, ETS2, EXOC5, EZH2, F13A1, FCHO1, FILIP1L, FMR1, FOLR2, FOSB, FOXO4, FZD6, GAB2, GABRE, GBP2,
GFPT2, GGA2, GJA1, GMFB, GMNN, GNAI3, GPNMB, GPX3, GRB14, GSTM1, GSTM2, HADHB, HDGFL3, HIPK1, HLA-DPA1, HMGCR, HNRNPA0, HNRNPF, HSBP1, IER3, IFNGR1, IGFBP5, IGSF3, IL1R1, IL1RAP,
IL32, IMPA2, IVNS1ABP, JAG1, KANK2, KAT6A, KDM5B, KLK10, KLK11, KTN1, LAMTOR3, LAPTM4B, LAPTM5, LBH, LEPR, LUM, LYPLA1, MAF, MAGEA3, MAGEA6, MAOA, MAP3K4, MAPK1IP1L, MATN2, MBIP,
MCL1, MFN1, MGST3, MMD, MOB4, MPC1, MPC2, MS4A4A, MSH6, MYC, MYH10, MYL12B, NAB1, NDUFV2, NEK7, NMD3, NOLC1, NRAS, NRP1, PCLAF, PCNA, PDGFRA, PEG10, PEG3, PGRMC1,
PJA2, PLAGL1, PLS3, POLR2K, PPA1, PPP1R16B, PPP2R5A, PRP4K, PSMA3, PSMG1, PTPN1, RAB11FIP1, RAB1A, RAB2A, RAD9A, RANBP9, RAP1A, RCN2, RCOR1, RNASE1, RPS6KA3, SAMSN1, SCAMP1, SCP2, SCPEP1,
SDC2, SEC14L1, SELENOP, SELENOT, SERPINE1, SF3B1, SH3BP5, SLC19A2, SLC25A24, SLC26A2, SLCO2B1, SNRPG, SNX13, SNX5, SORT1, SOX4, SPP1, SQLE, SRSF1, STAR, TAGLN2, TCAF1, TFRC, THAP12, TJP1,
TM4SF1, TMEM14B, TMEM59, TNFAIP1, TNS1, TPD52L1, TRAM1, TRIB1, TRIP10, TSPAN3, TUBB, TUT4, UBR5, VAMP7, VSIG4, WT1, YBX1, YBX3, ZBTB1, ZBTB14, ZCCHC14, ZNF672

Down-regulated or lower (242):
PRSS23 CIAPIN1 ZC3H4 LYN ZNF544 TEAD4 MZB1 HYOU1 PARP12 ABHD17A HERC6 WDR45 COXFA4L2 ADM GATA2 BIN1 FZD2 CXCL3 TGFBI AZGP1 LCN2 DDIT3 IGFBP6 LTF FKBP11
TYRP1 IFI35 MT1G IFIT1 STC1 INPP4B HERPUD1 UPK1A BHMT AQP3 IER5 REG1A TULP3 CXCL5 CXCL6 DKK1 KLF2 KYNU IFIT3 COL9A2 ST6GALNAC2 SLC7A11 TMEM158 KCNJ15 POU2AF1
FOSL1 PYCR1 LTBR LMO2 SCAMP4 ADIRF EIF4EBP1 GPER1 SCUBE2 PDGFA HSPA6 RCBTB2 NME4 PYCARD ATP5F1D IFI6 CD36 LEF1 EIF5A SLC6A14 S100P PGF FRY DDX11 FGF13
FTH1 SDC1 CD8A ATIC CSTA CHAC1 REG3A PLN MTCL1 IL1B GTF3A FCN1 TYMP ATF4 ASMTL CAVIN3 GATA3 SLC3A2 HOXC10 SERPINE2 SERPINA3 MICAL1 MANF COX15 SMPX
CASP1 NUCB1 LYZ NXN ISG20 RBKS SPON2 GPRC5A FOXO3 BSCL2 RHOB PPP1R15A SCGB2A2 CTNND2 S100A8 FCER1A TRIM8 CHST15 GALNT6 KLRF1 JAM3 ICAM2 PPDPF SLC47A1 ZNF423
UGT2A3 MB SHOX2 PLEKHA5 VWA5A PPP1R3C TNFRSF11B MSMB EEF1A2 TBC1D30 MBOAT7 FGL2 ISG15 ZNF91 SDF2L1 PDE4A FUT1 PLK2 NRN1 HOMER3 OGFOD3 GALNT14 GLA CSRP2 GPX1
BBOX1 RCN1 ISL1 MMP1 SEMA3F LPAR1 ASPSCR1 FABP7 MYCL TRIB3 RGS2 TES PITPNC1 ATP2C1 CRABP2 EMP3 MT1F SERPINA1 MX1 GALE REG1B ALDH3A1 DACH1 LST1 SLC38A10
ATP1A2 CRABP1 SPR BSG IL1RN LGALS2 SLC7A1 SHMT2 PENK MIF STC2 HLF ADGRG2 PF4 PDGFD CDC42EP3 ATP2A3 CX3CR1 CAPN6 PTGS2 BAG3 PLBD1 SIL1 CXCL14 CKAP4
JCHAIN PCK2 SPOCK1 RNF43 IFITM3 PYROXD1 SYT1 FRZB GNLY GUCY1A1 FST MCM7 MEIS2 PCP4 SYBU FABP6 PPBP ENPEP STEAP1 RTN2 TNFAIP6 OAS1 TAPBPL SLC16A6 LONP1
CAPRIN2 AQP9 SOCS2 PROM1 SLC38A1 DDIT4 ASNS QPCT ZNF593 CCL5 PIP CST3 THY1 ROBO1 TPD52L2 CRELD2 FBN2
